Organism: Rattus norvegicus
Source: Enrichr library DrugMatrix
Set type: genes differentially expressed in rat or human cells and tissues after a compound
Resource: https://ntp.niehs.nih.gov/drugmatrix/

Up-regulated or higher (302):
Asgr1, Ankrd13c, Ldhal1, Sds, Zfp189, Enc1, Idi1, Alas1, Fbp1, Ybx1, F10, As3mt, Rps8, Acadm, Ammecr1l, Cltc, Cr1l, RGD1565157, Gclm, Akr1a1, Nr0b2, Fmo1, Fmo5, Crmp1, Luc7l2,
Ftcd, Glod5, Tcp1, Mgat4b, Adhfe1, Timm8a1, Ece1, Creld2, Cib2, Prkar1a, Ugt2b15, Cert1, Nit2, Vdac3, Pbld1, Ufsp2, Cisd3, Acss2, Rheb, Decr1, Adora3, Tpt1, Park7, Cebpa, Mal2,
Abcb11, Rpl6, Psmd2, Uqcrc2, Serpina3m, Hmgb1, Vim, Cox7b, Igfbp2, Atp5mc1, Psmc5, Ppp1r3c, Hadh, Rbm39, Fzd5, Aldh6a1, Sdc2, Ndufb10, Ces1c, G3bp2, Irak1, Tm4sf4, Msmo1, Cidea, Mtarc2,
Ap2m1, Hmga2, Phb2, Herpud1, Chordc1, Mgmt, Atp1b1, Bag3, Tmem150a, Hspb8, Sdhd, Mrpl30, Slc38a4, Sertad1, Rps5, Hmgcs1, Ndufv2, Usp14, Dusp11, Ran, Rps3a, Aadat, Churc1, Rpl32, Diaph1,
Tgoln2, Rpl29, Tm9sf2, Comt, Ugdh, Ndfip1, Ilk, Cyp3a23-3a1, Mgst1, Hspa8, Sdf4, Atp5mf, Cdh1, Tarbp2, Sult1a1, Fabp1, Aadac, LOC120101643, Ethe1, Lipc, Il6r, Uqcrh, Pecr, Tardbp, Lss,
Ak2, Nudt7, Azgp1, Hprt1, Rps7-ps20, Zfp638, Rdh16, Ptpn21, Serpina11, Glul, Dnajc3, Inhbe, Apoe, Rpsa, Psmc4, Nnt, Atp5po, Sephs2, Abcb6, Tfrc, Hsd17b6, Nlgn2, Itih3, Fetub, Dapk1,
Tmed2, Pcbp1, Sqor, Mvd, Cdv3l1, Pemt, Crot, Hnrnpm, Dmgdh, Ddx42, Psmd5, Hnrnpk, Pgam1, Ctsc, Icam1, Ptgis, Vmp1, Psma2, Lrp11, Tubb4b, Egfr, Clta, Dstn, Cyp7a1, Atp5f1a,
Gsta3, Fgf9, Tat, Uox, Cyp4f6, Maob, Olig1, Amfr, Ndufb7, Ephx2, Rps6, Mtss1, Rida, Akr1c14, Nptxr, Lgals8, Cmbl, Atp5f1c, Gjb1, Hsd17b10, Fahd2a, Rnf139, Cept1, Psmb4, Ahcy,
C4bpb, Urah, Rbbp7, Psmc1, Pgrmc1, Acox1, Sod1, C3, Nipsnap1, Cyp2e1, Nupr1, Hadhb, Ndufs2, Mbl1, Canx, Cyp2c22, Pah, Apoa2, Psmb3, Gnpnat1, Chpt1, Rpl35a, Tacr1, Upb1, Tsku,
Hmgcr, Popdc2, Ccdc47, Eif3h, Alad, Trpm7, Cyp3a18, Ca5a, Bri3, Retreg1, Psma1, RGD1564906, Mpst, Chmp5, Prdx1, Slc2a2, Rps20, Gck, Chchd3, Rsl1d1, Cp, Timm13, Psmb7, Smpdl3a, Havcr1,
Cyp51, Prelid1, Erlec1, Avpr1a, C5h1orf210, Atp5pb, Spcs3, Hspe1, Dgat2, Prodh1, Nrbp2, Psmc2, UGT1A6, Sult2a1, Mtus1, Hsd17b2, Spp2, Ppp2ca, Cycs, Ndufa10l1, Hmgn1, Fam111a, Acta2, Vegfa, Reep6,
Pxmp2, Psma5, Ppp1cc, Fyttd1, Prodh2, Cnn3, RGD1565889, Zfp260, Dpyd, Apcs, Grpel1, Psmb2, SULT1C1, Srd5a1, Fmo3, Rpl12, Rpl23, Calm2, Psma4, Orm1, Gnmt, Hao2, Tmem97, Msrb1, Pdia3,
Etfb, Adtrp

Down-regulated or lower (298):
A2m, Abcc6, Abhd14b, Abhd8, Abi1, Acaa1b, Acaa2, Acadl, Acads, Acsl1, Adh1c, Adipor2, Ak3, Akr1d1, Akr7a3, Alb, Aldh3a2, Anapc11, Anapc2, Ang, Anpep, Aox1, Apoa1, Apoa5, Apoc1,
Arap1, Arhgef19, Asic3, Atp5f1d, Atp5mc2, Atp5mc3, Atp6ap2, Atp6v0b, Atp6v1c1, Baat, Babam2, Bach1, Bkgd, C13h1orf115, C17h6orf62-ps1, C18h18orf32, C1qbp, C1qc, C4bpa, C9, Ca3, Carhsp1, Cavin3, Cbs, Cd1d1,
Cd302, Cd74, Cdc42, Chtopl1, Cideb, Clcn1, Clpx, Clu, Coa5, Copb2, Cops9, Copz1, Cpeb4, Cpn1, Cpt1a, Creg1, Csad, Csrp1, Cstb, Cth, Cxcl12, Cxxc5, Cyb5a, Cyp1a2, Cyp2a2,
Cyp2c6, Ddc, Ddx6, Dhrs3, Dio1, Dnpep, Dpys, Dram2, Echs1, Eef1b2, Eef2, Ei24, Eif3g, Emc3, Enpp2, Enpp3, Ephx1, Fabp7, Fads1, Fads2, Fasn, Fbxo9, Fcgrt, Fcna, Fkbp11,
Foxa2, Fth1, Furin, G6pc1, Gadd45a, Gamt, Gbe1, Gc, Gckr, Gda, Gemin6, Ghdc, Gmppa, Grhpr, Gsta2, Gstm1, Gstt3, Gys2, H1f0, Hacd2, Hal, Hibadh, Hrg, HSD3B, Hsd3b7,
Ibsp, Isca2, Itih4, Itm2c, Katnbl1, Kcna2, Pnp, Klkb1, Lage3, Lamp2, Lamtor2, Larp4b, Lcat, Lias, Lman1, LOC100910973, LOC685548, Lrp1, Ltbp4, Lyplal1, Manf, Map2k5, Marchf6, Mcee, Mgat3,
Micos10, Mif, Mogs, Mpc1, Mpp1, Mrpl41, Mrpl53, Mrps12, Mrps14, Mrps16, Mrps23, Mrps24, Mrps5, Mrps7, Mtarc1, Mtx2, Nap1l4, Napa, Ndufaf8, Ndufb11, Ndufb8, Ndufs7, Notch2, Npc2, Nrep,
Nt5e, Nubp1, Osgin1, Otc, P4hb, Pabir1, Pccb, Pfkfb1, Pgap6, Pgrmc2, Pigr, Pitpnb, Pklr, Plac8, Plbd2, Plg, Plpp3, Plpp5, Pmvk, Pnrc1, Polr2i, Pon1, Ppa1, Ppp2r5e, Prdx4,
Proc, Psmb10, Psmd13, Psmd3, Psmd4, Psmg1, Psph, Ptgr1, Pttg1ip, Rab29, Rarres2, Rcbtb2, Rcl1, Rdh11, Retsat, RGD1561181, Rnf10, Rnf114, Rnf5, Rnls, Rpl10, Rpl10a, Rpl39, Rps10, Rps11,
Rps15, Rps19, Rrp7a, RT1-Da, S100a16, Sar1b, Sars1, Sc5d, Selenbp1, Selenof, Selenop, Selenow, Serpina3c, Serpina3n, Serpini2, Sert1, Sf3b2, Shmt2, Sigmar1, Slc10a1, Slc17a5, Slc22a18, Slc25a30, Slc37a4, Slc38a3,
Slc6a13, Slc7a9, Slco2b1, Smad5, Smim14, Snw1, Ssna1, Ssr2, St3gal6, Stac3, Stmn1, Stmp1, Swi5, Thada, Timm10, Tln2, Tmbim6, Tmed7, Tmem14c, Tmem176a, Tmem205, Tmem53, Tnfsf12, Tram1, Trap1,
Trappc1, Tsc22d1, Tst, Ttc1, Ttn, Tuba1b, Txn1, Tyrobp, Ube2z, Uqcc2, Usp38, Vamp4, Vkorc1, Vps29, Vtn, Wbp2, Wdr83os, Wfdc2, Xylb, Yipf1, Ypel3, Zfp36l1, Znrf1

Gene list: Choline Chloride-2550 mg/kg in Water-Rat-Liver-1d
